Organism: Homo sapiens
Source: Enrichr library LINCS L1000 Chem Pert
Set type: genes differentially expressed after treatment with a drug or compound
Resource: https://clue.io/

Up-regulated or higher (73):
- TCF12 (transcription factor 12)
- VAMP3 (vesicle associated membrane protein 3)
- ATP2A3 (ATPase sarcoplasmic/endoplasmic reticulum Ca2+ transporting 3)
- NPHS1 (NPHS1 adhesion molecule, nephrin)
- C6orf62 (chromosome 6 open reading frame 62)
- GYG2 (glycogenin 2)
- HNRNPA3 (heterogeneous nuclear ribonucleoprotein A3)
- IPO7 (importin 7)
- ANKRD34C (ankyrin repeat domain 34C)
- RAD50 (RAD50 double strand break repair protein)
- KERA (keratocan)
- FCGR2C (Fc gamma receptor IIc (gene/pseudogene))
- PPAN (peter pan homolog)
- STK38 (serine/threonine kinase 38)
- TMPRSS3 (transmembrane serine protease 3)
- HUS1 (HUS1 checkpoint clamp component)
- TRIO (trio Rho guanine nucleotide exchange factor)
- ARHGAP6 (Rho GTPase activating protein 6)
- TCF21 (transcription factor 21)
- CPNE6 (copine 6)
- CLINT1 (clathrin interactor 1)
- CDT1 (chromatin licensing and DNA replication factor 1)
- CDX1 (caudal type homeobox 1)
- TM9SF1 (transmembrane 9 superfamily member 1)
- INTS9 (integrator complex subunit 9)
- ADA (adenosine deaminase)
- PNP (purine nucleoside phosphorylase)
- TAF1A (TATA-box binding protein associated factor, RNA polymerase I subunit A)
- NFX1 (nuclear transcription factor, X-box binding 1)
- FN1 (fibronectin 1)
- MVB12B (multivesicular body subunit 12B)
- TFEB (transcription factor EB)
- GJB3 (gap junction protein beta 3)
- PTPN21 (protein tyrosine phosphatase non-receptor type 21)
- ASB6 (ankyrin repeat and SOCS box containing 6)
- RTN3 (reticulon 3)
- OR10J1 (olfactory receptor family 10 subfamily J member 1)
- LIMK1 (LIM domain kinase 1)
- ARHGAP19 (Rho GTPase activating protein 19)
- IFNGR1 (interferon gamma receptor 1)
- HSPG2 (heparan sulfate proteoglycan 2)
- PREPL (prolyl endopeptidase like)
- MSX1 (msh homeobox 1)
- ITGBL1 (integrin subunit beta like 1)
- BAHCC1 (BAH domain and coiled-coil containing 1)
- NCOA3 (nuclear receptor coactivator 3)
- NOX4 (NADPH oxidase 4)
- KCNK5 (potassium two pore domain channel subfamily K member 5)
- LMX1B (LIM homeobox transcription factor 1 beta)
- CELF2 (CUGBP Elav-like family member 2)
- PTPRJ (protein tyrosine phosphatase receptor type J)
- MYLK (myosin light chain kinase)
- FAM234B (family with sequence similarity 234 member B)
- FOXC2 (forkhead box C2)
- CCP110 (centriolar coiled-coil protein 110)
- COG2 (component of oligomeric golgi complex 2)
- DDX31 (DEAD-box helicase 31)
- HAVCR1 (hepatitis A virus cellular receptor 1)
- HHLA1 (HHLA1 neighbor of OC90)
- NTRK2 (neurotrophic receptor tyrosine kinase 2)
- KCNJ3 (potassium inwardly rectifying channel subfamily J member 3)
- ATP1A1 (ATPase Na+/K+ transporting subunit alpha 1)
- SULT1E1 (sulfotransferase family 1E member 1)
- TBC1D1 (TBC1 domain family member 1)
- ARHGAP22 (Rho GTPase activating protein 22)
- KLK8 (kallikrein related peptidase 8)
- NRP1 (neuropilin 1)
- JMJD7 (jumonji domain containing 7)
- CPNE3 (copine 3)
- TAX1BP1 (Tax1 binding protein 1)
- PPP1R7 (protein phosphatase 1 regulatory subunit 7)
- DTNA (dystrobrevin alpha)
- SASH3 (SAM and SH3 domain containing 3)

Down-regulated or lower (57):
- GAB2 (GRB2 associated binding protein 2)
- TEX41 (testis expressed 41)
- CCL5 (C-C motif chemokine ligand 5)
- FMO2 (flavin containing dimethylaniline monoxygenase 2)
- UBE3C (ubiquitin protein ligase E3C)
- ABCA6 (ATP binding cassette subfamily A member 6)
- EHMT1 (euchromatic histone lysine methyltransferase 1)
- RPA1 (replication protein A1)
- ABCA5 (ATP binding cassette subfamily A member 5)
- WNT6 (Wnt family member 6)
- ACOT7 (acyl-CoA thioesterase 7)
- NPEPL1 (aminopeptidase like 1)
- FUT6 (fucosyltransferase 6)
- MYBL2 (MYB proto-oncogene like 2)
- KIF14 (kinesin family member 14)
- ADAMTS8 (ADAM metallopeptidase with thrombospondin type 1 motif 8)
- CEP85 (centrosomal protein 85)
- CLCA2 (chloride channel accessory 2)
- PYGL (glycogen phosphorylase L)
- ICAM3 (intercellular adhesion molecule 3)
- ARPP19 (cAMP regulated phosphoprotein 19)
- CLCNKB (chloride voltage-gated channel Kb)
- BMP1 (bone morphogenetic protein 1)
- CHIC2 (cysteine rich hydrophobic domain 2)
- ILK (integrin linked kinase)
- DPF2 (double PHD fingers 2)
- KLHL9 (kelch like family member 9)
- TLE1 (TLE family member 1, transcriptional corepressor)
- SQOR (sulfide quinone oxidoreductase)
- EML3 (EMAP like 3)
- AKAP9 (A-kinase anchoring protein 9)
- ASCC3 (activating signal cointegrator 1 complex subunit 3)
- CYP1A1 (cytochrome P450 family 1 subfamily A member 1)
- CALY (calcyon neuron specific vesicular protein)
- DUSP4 (dual specificity phosphatase 4)
- FNDC3A (fibronectin type III domain containing 3A)
- HACD3 (3-hydroxyacyl-CoA dehydratase 3)
- BICC1 (BicC family RNA binding protein 1)
- CEP170 (centrosomal protein 170)
- CHD9 (chromodomain helicase DNA binding protein 9)
- REEP4 (receptor accessory protein 4)
- CRIM1 (cysteine rich transmembrane BMP regulator 1)
- KIAA0753 (KIAA0753)
- CYLD (CYLD lysine 63 deubiquitinase)
- SLITRK2 (SLIT and NTRK like family member 2)
- SCP2 (sterol carrier protein 2)
- CCHCR1 (coiled-coil alpha-helical rod protein 1)
- ARID1A (AT-rich interaction domain 1A)
- DAXX (death domain associated protein)
- CADM4 (cell adhesion molecule 4)
- KCTD12 (potassium channel tetramerization domain containing 12)
- RNH1 (ribonuclease/angiogenin inhibitor 1)
- TSPAN6 (tetraspanin 6)
- CNOT4 (CCR4-NOT transcription complex subunit 4)
- ARID5A (AT-rich interaction domain 5A)
- DOK4 (docking protein 4)
- C2 (complement C2)

Gene list: CPC008 HEPG2 6H-ncgc00185094-01-10.0
